GSE57871 5 V 10 VORINOSTAT HUMAN
Homo sapiens, Enrichr library RummaGEO DrugPerturbations 2025

Study: GSE57871
Set type: genes differentially expressed after treatment with a drug or compound
Resource: https://rummageo.com/

Up-regulated or higher (537):
NR4A2, RBMXL1, MTPN, RMND5A, ATXN1L, BAIAP2, BDNF, PRICKLE1, SAP30, SUPT4H1, TPRG1L, CCNYL1, MAMSTR, ITPK1, MSX2, RHPN2, NKX3-1, MLEC, RAB11FIP4, TRAM2, FRMD8, SSX2IP, GNA12, MCRIP1, FNBP1L,
SEPHS2, METTL14, PGM2L1, SLC31A1, MARS2, MED29, LAP3, LRRC40, TRIM23, CD83, ERBB3, COPS4, MAP3K3, PIGH, STX11, TMEM184C, KCTD11, FGFR1OP2, SOWAHB, GAA, EHD1, LRRC58, SMAD6, SLC30A1, PRRG1,
M6PR, PELI1, GAREM1, PRADC1, IFNGR1, RAP2B, DNAAF6, HAUS3, NCEH1, MAP2K3, PPARD, ZNF212, ZNF669, ZNF493, GZF1, RNF138, TSEN15, LSM8, JCAD, FKBP14, TUFT1, RWDD4, TRIM15, ABTB2, GKAP1,
WNT7B, RNF152, RASD2, ZNF761, DUSP10, COASY, NIPA1, IFFO2, GALT, NKX6-1, MYO1D, SEC23A, CDKN2D, ATPAF1, LPAR3, MYORG, ISYNA1, MOGAT2, CEP95, ARG2, ZNF670, SUOX, GIT2, CSTF2T, SLC7A6,
BTBD3, PIGM, ZDHHC23, NRBP1, DYRK3, CNEP1R1, TENT5C, ORMDL3, NMT2, CHEK2, NATD1, FAM117A, BRIP1, TRIB2, INSIG1, RAB11FIP1, RNASET2, HNRNPH2, TULP3, PHETA1, SPTY2D1, SAR1A, OXSR1, AFAP1, MVD,
SLC25A24, RPL28, LHX4, ZNG1A, MYCBP2, CYTH3, TEX19, SOAT1, POC1B-GALNT4, AXIN2, SYNJ2BP, UBTD2, ATF3, FZD4, HSPA12B, SGK1, C1orf35, SLC25A44, PLEKHA7, EEF1D, ZNFX1, NPPC, ALG2, ZSCAN16, KHK,
ELOF1, KLF13, CDC42SE2, TPPP, ARL4C, TAOK3, SLC30A3, IDI1, RHOA, ANKMY2, GLRX2, MPP7, PKP2, PSEN1, KLHL7, BCL2L11, PRKAB2, MXI1, AKTIP, GTF2B, PANX1, GTF2E2, GLRX5, ERP29, AVPI1,
SFT2D2, DPF3, ARID5B, TANC1, DDHD1, MARCKSL1, MEF2C, TBC1D2, DIRAS3, TBPL1, PARD6G, AKR1A1, RHBDF2, SLFN12, G3BP2, FNIP2, MFAP3, C6orf47, HSBP1, ZNF620, CD164, MTERF2, TMEM123, NOP9, WDR91,
SPNS2, TSPAN33, TMEM127, GMCL1, HEATR5B, AGFG2, SOBP, ARSK, LRRC8A, BARD1, NR4A1, RNF168, LNX2, CFAP20, MTERF1, CACUL1, CRNKL1, FLVCR2, NIPAL3, RAP2A, GRIN2B, SMIM12, ZNF703, FYTTD1, PIK3R1,
MICB, APMAP, UCP2, HINFP, USP37, TUFM, DNASE2, FOXO3, SOD2, KCNS3, HYCC1, HEY1, GAN, NECTIN2, OSER1, UBTD1, RTL8C, TMEM131L, PXYLP1, CEMIP2, BICD2, DCTN5, PRR13, CEP120, TSPAN12,
TSEN34, VDR, CYLD, HMGCR, RGS16, SLC2A4, TRMT10C, MAX, GPATCH11, CMSS1, PIP5K1C, CALD1, CLTA, NEU3, TRIM62, CRTAC1, ARL4A, ZNF704, RAB8B, PTMA, WDR47, INKA2, NKIRAS2, MED20, TNFRSF11A,
TESK2, TGFBR3, STMN1, GPAM, CBX7, POLR1F, SLC66A2, PEX16, ZCCHC24, TMEM177, PPA1, RAPGEF5, UTP3, MAPK14, ESCO2, IL1RAP, MSI2, HSDL1, RORA, POGLUT2, TTC19, COX5B, CALM3, SDC4, FBXW2,
NCOA3, POLR2K, ZNG1B, MSANTD4, KCTD2, RHOB, SCARB2, TRAFD1, UAP1L1, TXNDC12, AP3M1, BLTP2, F2R, THEMIS2, ACAD8, HS6ST1, RAMAC, DTX4, CTNNB1, PXK, KLHL20, SFXN3, PSPC1, TFCP2L1, BTAF1,
INAFM2, NCOA4, ABHD6, ARHGEF18, PRELID2, KBTBD6, TMCC3, PODXL, VKORC1, EID1, PPOX, SNPH, PDGFRL, SMIM10L2B, RPS6KA5, SNIP1, NCBP2, DVL2, NPAT, ATG16L1, PIM2, BDH2, TPST2, RNMT, PREB,
ZBTB10, BBS12, MED21, TSPYL4, ZNF251, CDK6, LPCAT1, FAM76B, CASP9, ARL14EP, RELL1, MITF, HCCS, PRSS23, ANKRD33B, RBP1, TENT5B, JMJD4, FHIP1A, SETD3, WDCP, C21orf91, PPP2R5B, RASAL2, IRGQ,
TIPARP, ST3GAL5, LAGE3, KDSR, GPAT4, LITAF, DAPK3, CBX4, SLC38A12, NFATC2, TAF11, MCCC2, CPSF1, TRAPPC14, FRMD6, ZNF488, TSTD1, BRK1, OGFRL1, PTPN14, IQSEC1, UHMK1, CXCR4, SPRTN, PDZD8,
TFAP2C, SLC12A9, CGN, PDPK1, GSKIP, ARHGAP18, ZNF697, SECISBP2L, NDUFA10, RHOU, CCDC110, TEX2, RANBP6, MBTD1, KDM5B, RPS6KL1, FAM107B, PAG1, ZBTB46, OSBPL6, TMEM186, PHLPP1, RAB18, MEGF9, STK17A,
UBP1, MTARC1, GFOD1, ARHGEF26, GMNN, PCYT2, CDC37L1, ABHD11, CHCHD7, ZNF516, POLR1D, UBXN1, LAPTM4A, SENP5, APAF1, CHD7, SYBU, SKI, TRIM25, CASP7, TMEM237, STARD7, NFE2L3, PEDS1, NSMF,
DAAM1, DACT3, NKIRAS1, PSMD13, SHROOM3, TSFM, RCAN2, SENP2, ARL6IP4, THAP12, MOB3B, CDKN1C, IFNAR2, MTFR1, ZBTB33, PGRMC2, EXO5, ZFTRAF1, NUAK2, MYCL, LIFR, CYB5R5, C8orf33, RAB30, INPP5K,
FICD, FKBP5, EIF2S3, CDC42EP3, MRS2, DIS3, SLC37A4, POLR2J2, GTF2E1, DPY19L3, KCNMB4, EDRF1, GOLM1, KLHL25, LGR4, KLHL9, ARRDC4, C1orf226, AIF1L, WRAP53, CYTH1, GFUS, ZKSCAN7, OSR2, TOX4,
PEBP1, RGS2, COLEC12, ZBTB42, RAB13, TBCC, CYB5B, GOLGA7, CSGALNACT2, RGS10, ZNF286A, ZNF81, RIPK4, C1orf115, BEX2, ARL4D, ZNF738, RUBCN, GRHL1, ALAD, RPIA, PITHD1, LRRC8B, SMAD5, DDAH1,
BAHD1, PRPSAP2, GCNT1, GNAI1, PLAG1, EFNB2, SRP14, ATXN7L3B, TUG1, CHKA, SNN, ZNF480

Down-regulated or lower (618):
KDM5C, ATG7, ARMC7, POLDIP3, YRDC, BCAP31, CYB5D2, PTGES3, TBC1D30, MYO5B, ARL6IP6, SNX13, POLA2, ACOT13, CDC23, ASCC1, WBP2, GAS6, FAM219A, DAXX, BCL2L12, ARID1A, ISCU, KDELR1, ZZZ3,
MPV17, PITPNB, KDM2A, ITPKC, TKFC, COPS3, ECSIT, PRKAA1, PLK4, KDM3B, NFYC, CENPH, AAAS, NUP50, G6PC3, PRRC2B, IFIH1, CDC42BPA, TNRC6B, POLE4, XTBD1, CTDSP1, PSMD12, SBF1, MESD,
PSMC1, WAC, UNC13D, RAD23A, TTC17, APOA2, GBE1, TRIM47, VDAC1, ZNF689, MYDGF, POLR2A, IDE, SUMO2, PSMB1, ACOX2, PPP1R26, NT5E, MORF4L2, CALHM2, KLHL2, HCFC1, PCGF2, ARAF, CCR3,
SYNGAP1, EIF1, ANKRD40, FAF2, OTUD4, SRPRA, QRICH1, AP5M1, ARMC5, SLC36A4, LIN9, PHC2, DOLPP1, SLC20A1, TRIP11, STRN3, MTF2, CRK, DCBLD2, AKIRIN2, NFKBIL1, UBQLN1, PRIM1, SSH1, PSMB2,
VAPA, ERVMER34-1, ETV4, SMIM3, ITFG1, PRR12, KIAA1217, ANKEF1, MDM2, DYRK1B, GJB3, HRNR, HOXB7, CTSD, TIMM23B, ZNF518A, NCOR1, TBC1D22B, HOXA11, PSME4, FBXO4, UFD1, RPRD2, MAP4, PSMB4,
TSPAN14, TRMT10A, BRF2, PSMB6, TLE5, SEPSECS, GAPDH, GJD3, UVSSA, MBOAT7, TMED10, COX10, SINHCAF, ABCD1, PFN2, CSNK2A2, AP1G1, OPA3, TSSC4, PHKB, LDLR, UBE2R2, ZNF584, DMAC2, CMAS,
ALKBH3, DNAAF2, RBPMS2, PRPS1L1, PSMD1, ACTN4, B4GALT1, PRRC2A, MMS22L, HECW1, CTSL, INTS6, ENTREP3, MRM1, NPLOC4, SH3KBP1, NSD1, ZNF384, RTCA, PLTP, LAMC1, ELP3, IFNAR1, C5orf34, AXL,
RTF1, RUSC2, NAT8, PSMA7, TMEM167B, BPTF, ADRM1, CPPED1, ELF2, PPRC1, DPY19L1, THG1L, KRT7, GPR107, C14orf119, SNCG, CRKL, MAPRE1, RAB1A, GFPT1, CSNK1A1, KIAA1143, TEN1, COX17, TNFRSF1A,
MAPK12, DERA, NRDC, FTL, TM2D3, JKAMP, DYNC1LI1, DIAPH3, GGPS1, NSUN4, SEC13, GOT2, EEF2K, SLC35G2, MTO1, EPC1, SACK1H, USP22, EPCAM, DERL1, IER3, ALKBH6, PLAU, ADNP, PSMB7,
FAF1, BBX, ZDHHC5, TXNL1, CTTN, AGO3, MEAK7, LGALS8, ACO2, PAFAH1B1, UBIAD1, ANAPC13, WDR43, PPAN-P2RY11, TLCD3A, DNAJA3, CLIC1, MFSD11, E2F8, WNT10B, DSC3, LETM2, EREG, HMGA2, MADD,
GTF2H5, METTL9, NRG4, RPS24, DESI2, CCNP, ACP2, SPPL2A, SCML2, TAF8, MEPCE, YWHAZ, UNC50, CFAP20DC, C12orf57, EPS8L1, APOL2, ACSL5, KEAP1, PCIF1, MTX1, SLC38A2, DDIT3, PSMC4, PHTF1,
ORAI1, CAPZA1, ZFHX4, PSMD6, ZNF414, CRLF3, CREBBP, TMED4, BAG2, RAD50, CAND1, EGFL7, ADAM9, AURKA, EEF1A2, COQ9, CENPN, ZNF148, PRIMPOL, ENO1, PYCR2, SLC5A11, LYPLA2, DCAF1, PPP4R3B,
NSFL1C, RAB23, PXDN, UBXN4, PTPN23, ATE1, NHSL3, EZR, CHST15, SMARCAL1, NACC1, SUN2, RBPJ, ATP2C1, CCDC124, DDX6, COIL, TESK1, SPCS1, PDE4B, PCBP2, GABPB1, GEMIN4, TUBB, SMARCA1,
LEMD3, RTN4, YWHAH, SUV39H1, MRPL49, SBF2, CIAPIN1, EVPL, ADCK2, YDJC, HMGXB4, ARFGEF2, SNAPC3, HMGA1, CHURC1-FNTB, OAS3, GABARAPL1, PLIN3, AZIN2, PARN, FGGY, MICALL1, CAPN1, MELK, TSPAN8,
FBXO9, ASPH, GRAMD1B, RFT1, HSPA4, MSN, PSMA6, YME1L1, HSPB8, MAP2K5, ATPSCKMT, SPATA20, MFSD2B, TMEM33, PPWD1, LDAH, CHCHD3, PHF12, CERK, RAB5C, PRDM10, ZBTB2, RAET1E, RAD23B, BABAM1,
GMPR2, WDR62, UFM1, ARCN1, S100A14, ZC3HC1, BRCA1, PSMC2, HIF1A, POLR3E, SDC1, EAF1, XK, ANKRD11, RREB1, CAPNS1, TPGS2, UBE3C, PGGT1B, RIN3, UQCC1, SERPINB8, LMBR1, ZNF688, ZMYND8,
EGR1, SLC7A11, HIPK1, ZNF639, CHRAC1, KCMF1, RAVER1, AP3D1, KBTBD2, CEBPG, WNK1, BYSL, ARHGDIA, TMEM242, TMT1B, PSMD14, ANO1, PPIB, RFK, RHNO1, IRF2BPL, C2orf68, ANKRD16, ANXA2, DEDD,
B4GALNT1, CASP8, INO80D, TUBGCP3, SLC35E3, SRCAP, ANXA7, NR1D1, STN1, NDUFS5, CDCA5, TTC39A, ZFX, SLC41A3, TMEM9, GNPDA1, MVB12A, PPP3R1, ZDHHC7, AIDA, TMEM9B, ATP1B1, FXYD5, RBL1, ITPRID2,
DOT1L, ATRAID, VWA7, GDF15, ABCB10, SLC6A6, PSMC6, SWSAP1, PPP2R2C, CYP4F11, RFX1, KCNH8, ZBTB1, PSMD3, PVR, ODR4, HTATIP2, KRTAP11-1, CPSF2, SOCS6, SMIM44, NHSL1, CENPL, ADORA2B, KAT7,
IRS1, TIAL1, CCNB3, SVBP, TP53BP1, IL15RA, CUL7, FKRP, FAM169A, TNPO1, JADE2, MORF4L1, METTL16, BCL2L13, RNASE12, PSMA3, STC2, BLOC1S2, ZIC5, IARS2, BCL2L1, PCBP1, CYRIB, ACTR3, TRIML2,
ANKRD52, ECM1, BRIX1, ELP4, ZBTB14, KLHDC2, CCND1, OR51B5, FAM120A, MCUR1, RNF14, FGF19, GDNF, BLVRB, COL9A3, AP5S1, ADGRE5, CCP110, ZNF827, MSL1, ATL3, NT5DC4, TUBA1C, SMIM10L1, SNX10,
LIF, COX18, LRP10, SYNRG, PCDHB16, TMED1, XIAP, FAM3C, UTP25, CBR3, HOXA7, UBFD1, PFKP, ZCCHC8, CLCF1, CCDC43, PIGP, GUSB, CLDND1, COA7, EIF5, FBXO7, PARP3, TNFRSF10A, CLTC,
WDR36, FHIP2A, PSMA1, MYRF, CCDC9, UBE2Z, WASF2, SULT1A1, BTBD2, OVCA2, CHCHD4, SFXN1, SNUPN, SSR1, TMEM245, SEM1, SACK1B, CDC40, SYTL3, POMT2, TRMT112, IQANK1, MOB1A, ATP2A2, AKAP12,
RTN4RL2, DGKD, FPR1, BNIP1, MYG1, PSMB3, POPDC3, PANK4, DCLRE1A, SHC1, BICD1, OSGIN1, SNX9, PHLDA1, MEST, DDB2, PPIL1, LSM12, DDI2, PFDN1, NFE2L1, HFE, CFLAR, CCNL2, PSMC5,
TACC2, FAAP24, DIP2C, SLF2, MAPK6, GUCD1, TASOR, BUD13, HNF1A, SH3TC2, SMG9, ARHGEF11, RAB5IF, E2F6, CD320, NUDCD3, RNPEPL1, INTS3
